Organism: Homo sapiens
Source: Harmonizome dataset Tahoe Therapeutics Tahoe 100M Perturbation Atlas
Set type: drug perturbation
Association: gene-drug perturbation associations by differential expression of gene following drug perturbation
Measurement: gene expression by RNA-seq

Increased expression (100):
NAMPT, CRIM1, HIVEP2, FAM13A, CXCL8, PLOD2, TXNIP, SMAD3, ATP2B1, ZSWIM6, FAT1, FNDC3B, ANKRD28, CD109, TRIO, EMP1, ELL2, PRRC2C, CTBP2, RFX2, HSP90B1, NDRG1, P4HB, LMNA, ATF3,
EZR, SUCO, RICTOR, YWHAZ, PPP1R15A, MAPKAPK2, HSPA8, SEMA4A, FOS, SLC5A3, AGPAT4, LIMCH1, STC2, FOSB, NFATC2, SLC2A3, SHB, P4HA1, MGAT5, PDIA4, PAG1, RNF145, ESYT2, SPAG9, DOCK5,
ABL2, SIRT1, DENND5B, WAC, GOLGA4, NPM1, GPRC5A, SFTPA2, MBNL1, CD55, SLC6A6, GFPT1, ERO1A, SEC23A, PLEC, HIPK2, FAM107B, DSTN, DUSP6, COPA, SIK3, YBX3, LIFR, RAB1A, RB1CC1,
SLC2A1, RBPJ, CAMK1D, FHIP1A, ATF6, HELZ, SRRM2, MRPS6, RND3, RLF, MMAB, SGMS2, TMED9, SSBP2, ARIH1, MLF1, UBA6, ARRDC3, DSCAM, PICALM, GALNT2, GRB10, ATOSA, CDC73, DYRK3

Decreased expression (100):
NRG1, PTGS2, HMGA2, VCL, FN1, CYP1B1, GLIS3, CENPF, AEBP2, IFI27, MKI67, SYT1, SOX4, ASPH, ABCA1, ITGA1, TAS2R14, TFPI, ASPM, OSMR, ITGA2, EXT1, HNRNPH1, MBD5, DNAH5,
VIM, EFNA5, FAM20C, KCNQ5, RAD51B, ZC3HAV1, SCD, PTMA, NTN4, ZFP36L1, INTS6, ZBTB20, TMSB10, SOX5, DIAPH3, TNS3, NCOA7, FTL, NRP1, TOP2A, PLCB1, ETV6, APOLD1, NUCKS1, PLEKHA5,
PRH1, DPYD, TMEM156, WSB1, DST, IFI16, LRMDA, UBXN4, STAT1, TSC22D1, DDX5, IMMP2L, FMN1, SEMA3A, ARL6IP1, GNAS, RNF220, S100A6, SFRP1, LRRC23, B4GALT5, HIF1A, SMC4, SQSTM1, AGAP1,
HMGB3, NRIP1, BPTF, IGFBP5, IGFBP3, SCLT1, PTPRD, TENM4, CCDC91, CPEB4, ANLN, KLHL5, ACTG1, RPS24, RIGI, ADD3, ZMYND8, MAML2, HMGB1, SP100, PALLD, TBC1D22A, POTEF, RAB31, PDLIM5

Gene list: palbociclib_SW 900
palbociclib perturbation in SW 900 cell line (Tahoe Therapeutics)
